# (-)-atenolol

Organism: Homo sapiens
Source: DSigDB
Evidence: expression signature from Connectivity Map microarrays

Down in HL60 cells (17):
ANKRD12, EEF1D, EEF1E1, ENO1, HSP90B1, MCL1, NUCKS1, PGK1, RAB2A, RPAIN, RPL27A, SLC39A8, SNRPE, UTP18, VDAC3, WSB1, YIPF4

Up in PC3 cells (1):
PPP3R1
